Organism: Homo sapiens
Source: Enrichr library LINCS L1000 Chem Pert Consensus Sigs
Set type: genes differentially expressed after treatment with a drug or compound
Resource: https://maayanlab.cloud/sigcom-lincs/#/Download

Up-regulated or higher (246):
KLF7, CDC25B, CACNA2D2, CAST, PHLDA1, THBS1, GBP1, CA12, TUBB6, SEMA3F, KRT7, CASP1, EXT1, TRHDE, PGLS, STUB1, ERBB2, GALE, GLDC, EIF4EBP1, BASP1, KLF2, CAVIN2, APOC2, EFEMP2,
AOC1, NEFM, KLF10, F3, ADIRF, ZBED2, AOX1, ZIC1, PLK2, BEX3, F2RL1, LGALS4, TIMELESS, RGS1, OLFML2A, AKR1B1, CDC20, IL7R, TSPO, TSPAN12, TFPI2, IMPDH2, NFASC, PUF60, IFI44,
HMGB2, NUP85, ALDH1A3, PRC1, LIMA1, HAS2, FBN2, SMAD3, CDK2, BBOX1, CRABP2, PLEKHJ1, KLK5, PDLIM2, RASA1, EDNRB, MYC, CDK18, LSM4, SST, AGT, MGAM, P3H2, SPOCK2, WDR13,
ASNS, AKAP12, MRPS16, PRUNE2, HNRNPD, AQP3, PTX3, ACOT9, KAZN, POLR2I, CPNE1, NPY1R, CCNA2, EMX2, CAPRIN2, TYRP1, VAT1, EMP2, PTP4A3, PKIG, EIF5A, AMOTL2, MX2, REG1A, FLNC,
CPS1, HMGA1, TPX2, ADAMTS1, PHGDH, ID1, LY6D, NUCKS1, ENOPH1, SLC4A4, MTMR11, ENG, GATAD2A, GATM, IMPA2, SMURF2, JCHAIN, EREG, F12, TIMM9, UPP1, SEMA5A, GTPBP8, SMAGP, MT1E,
RNF167, TRIP6, ICAM2, ALDH3B1, SPINK1, NSUN5, TUBB4B, FAM216A, SOX11, MSLN, GADD45B, CCNB2, FOSL1, TPPP3, KLF6, FHL2, MT1H, SORBS3, ASAP2, NOTCH1, MRPL58, FAM107A, AHNAK, PNMA2, CDH6,
IFRD2, ELN, TACSTD2, CLPX, RGS4, DCK, S100A14, CALB1, PTTG1, YBX3, AHNAK2, ANPEP, POU2AF1, GINS1, PLCB3, GPX1, UCP2, EIF6, PLAC8, SDC1, SLC39A4, ZYX, S100P, TGFB1I1, PPBP,
ZMIZ1, CEBPG, PCGF2, ANXA3, PMP2, CLDN7, SERPINE1, CSRP1, RFC4, SCG5, CDC7, CXCL12, FST, DDX50, TNNC1, CCN2, CXCL1, STMN2, RFC2, CYP4B1, FMO1, TAC1, SULT1C2, NETO2, RAD23B,
SNRPD1, SLC7A1, DKK1, ABHD11, BRD4, FOLR1, MT1F, BEX1, NTS, CPVL, MYBL1, PCLAF, TNNT1, KRT19, AMMECR1, APOC1, SASH1, KRT13, MT1X, CRYAB, JPT1, HOXB2, SLC25A11, AKR1B10, KCNJ15,
SPON2, SUCLG2, IFITM3, CAMK2N1, CAPG, PXDN, IL15, ARHGAP29, MSN, S100A12, DLGAP5, PLBD1, MT1HL1, PIM1, FXYD5, UBE2C, BMP2, IRAK1, SERPINB2, FPGS, ARHGDIB

Down-regulated or lower (244):
ABCG1, ABHD3, ACAD8, ACSL3, ACTA2, ACTG2, ADCY1, ADH5, ADIPOQ, ADO, ADRM1, AGR2, AHR, AMIGO2, ANKRD10, ANO1, APOD, ARFIP2, ARL6IP5, ARNT2, ASF1A, ASPH, ASPN, ATF5, ATMIN,
ATP6V0B, ATP9A, ATXN1, AZGP1, BCAP31, BMP4, BNIP3, CADM1, CASD1, CCL18, CCL19, CCL8, CCNG2, CD14, CD200, CD40, CD46, CD86, CDK19, CEACAM1, CLDN10, CLEC2B, CLU, CNOT4, COBL,
COL10A1, COL11A1, COL15A1, COL7A1, COMP, COXFA4, CPE, CRELD2, CRNKL1, CSGALNACT1, CST1, CST3, CTR9, CXCL10, CYB5R2, DEPTOR, DIO2, DLX5, DMD, DNAJA1, DNAJB9, DOCK4, DRC9, DUSP2, DYNC1I1,
EDRF1, EGR2, ENPP1, EPCAM, EPHX1, EPYC, ERMP1, FABP4, FAM13B, FGF13, FGFR2, FKBP4, FTH1, FUCA1, G6PD, GABRP, GAS1, GCH1, GLA, GLUL, GPNMB, GSN, GULP1, HBP1, HERPUD1,
HNMT, HSPA1A, HSPA8, HSPH1, IFNGR1, IL1R1, IL1R2, IL20RA, IL27RA, INSIG1, IQGAP2, ISCA1, ISL1, ITM2A, ITPR1, JAG1, JUP, KCNN4, KDM5D, KMO, KMT5B, KRT23, LEF1, LEPROTL1, LHFPL2,
LPIN1, LTF, LY75, MAGEB2, MANF, MAOB, MAP1LC3B, MAP3K5, MARCO, MED23, MERTK, MFAP3L, MGP, MMP12, MMP7, MMP9, MPPED2, MREG, MTMR4, MTUS1, MUC5B, MXI1, MYB, MYH11, NBEA,
NDP, NEU1, NFIL3, NLRP2, NPTX2, NR4A2, NRBF2, NTRK2, OAT, OPN3, PAPSS1, PDE4B, PDGFC, PDGFRL, PDLIM3, PERP, PGRMC1, PIK3R1, PIP, PLCB1, PLIN1, PLPP2, PLXNB2, PMP22, PPM1D,
PPP1R7, PRKAR2B, PROM1, PTGER4, RBM15B, RBP4, RNFT1, RNMT, RSRP1, S100A7, SACM1L, SARAF, SC5D, SCGB1D2, SCGB2A1, SCGB2A2, SEPHS2, SERINC1, SERINC5, SERPINA1, SERPINA3, SESN1, SFRP4, SH3BGRL, SLC12A2,
SLC1A1, SLC26A2, SLC30A1, SLC39A14, SLC39A6, SLC39A8, SLC5A6, SMARCA2, SOCS2, SORBS1, SORBS2, SPARCL1, SPIB, SPRY1, SSX1, SYNM, TDO2, TFAP2C, TGFB1, TIMM17A, TLE1, TM9SF2, TMC5, TMCO1, TMX4,
TNFSF10, TOB1, TOX3, TRIM2, TRPS1, TSC22D1, TSPAN13, TWIST1, UBFD1, UFD1, ULK1, VGLL4, VTCN1, WFDC1, WIF1, YPEL5, ZNF331, ZNF512B, ZNF589

Gene list: Antimycin-A
